Gene set: AF-30-GH67_10uM
Species: Homo sapiens
Database: Harmonizome dataset NIBR DRUG-seq U2OS MoA Box Gene Expression Profiles
Description: Dose=10uM, 7-(3,5-Dimethyl-4-isoxazolyl)-8-(methyloxy)-1-[(1R)-1-(2-pyridinyl)ethyl]-1,3-dihydro-2H-imidazo[4,5-c]quinolin-2-one, BRD4 gene inhibitor;BRD2/3/4/T BET familiy inhibitor targeting BRD4 (Novartis, 52912189)
Link: https://pubchem.ncbi.nlm.nih.gov/compound/52912189
Set type: drug perturbation
Association: gene-drug perturbation associations by differential expression of gene following drug perturbation
Measurement: gene expression by RNA-seq

Increased expression (237):
TIMP1, MT1E, DCXR, MT2A, DHRS2, TUBB4B, PRDX1, MT1X, CCN2, RPL12, TPT1, SLC25A21, CLPTM1L, MT1H, FTL, CCDC85B, GPX4, NBEAL1, RPL28, HMGA1, RNASEH2C, LAGE3, CTSB, SQSTM1, POLR2L,
S100A10, EEF1D, RPS28, APLP2, CALM1, ATP6V0B, CKB, SERTAD1, ATP5F1B, BEST1, SLC6A8, MYL12A, MCRIP1, FTH1, SLC25A4, PNPLA2, VIM, MCL1, IMPDH2, METRNL, HSP90AA1, RPS8, IL18, TUBB6, PPP3CA,
RPLP1, AKR7A2, TXNDC17, HPCAL1, RPL5, GCAT, TUBB2B, SELENOM, COTL1, EGFL7, TNFRSF12A, SARAF, PLEC, EIF4EBP2, CD44, RPS18, SDC4, RPL8, EIF1, LGALS3, SLC25A5, TPPP, TNFSF9, CD59, HBEGF,
B2M, MAP1LC3B, RPL4, HLA-A, DYNLL2, SRXN1, RPL3L, TXNRD1, DGAT1, SFTPA2, TMBIM6, FAM89B, PLK3, RNF227, RPL27, SOD1, HSPA8, EIF4A3, COX5A, POLR2H, TLCD1, PIM3, DENND2C, FAM222A, CBR1,
STUB1, IL11RA, ADRM1, AAMDC, CHST8, TOMM20, THEM6, IDH2, UBB, FYTTD1, MRPL13, KCNC3, MRPS6, MFSD2B, NQO1, TAX1BP3, UFD1, CNFN, CNBD2, CCS, FOS, RPL7A, HSPA1A, ROPN1L, TCP1,
ADCK5, ABCA3, C18orf32, RPS20, TMSB10, DDIT3, RACK1, IER2, EPAS1, RPL15, ISCA1, IER5, PRAF2, RPS4X, PPDPF, ATP6V1F, TSPAN3, NANS, CREG1, TXNIP, MXD4, MT3, LOXL4, OSER1, MAP2K3,
ZNF114, SLC25A19, TAF10, SKI, TGFB1, CTNNBIP1, HEXIM1, PDLIM4, RAP1A, FAM234A, VCP, RPL9, SOD2, RNASEH2A, ARRDC4, SNRNP25, FAM3C, FLNC, SMIM29, C1orf50, JUND, RPL36, UBC, NNMT, NSMF,
TRIM28, POLGARF, CYP7B1, RPL26, HMOX2, NDFIP2, MIDN, IL11, PIGH, RHOF, RTN3, PSMB1, DISP3, CD164, NPTXR, GLRX, PGK1, NRIP3, SH3GL2, SNX25, MAFA, LRWD1, PSMD4, FAM177A1, ESCO1,
TANGO2, TAF13, RPLP2, EIF5, INSIG1, STAT1, NDUFB2, CLU, PMM1, TSTD1, MYL12B, LRRC37B, NACA, YPEL3, PNRC1, RPL36AL, OLA1, CLEC11A, RPL23, CDC20, HS6ST1, STARD7, FGFR1, MAFF, PDE4DIP,
PLEKHB2, COQ8A, RPL19, ANAPC16, AVPI1, CD46, ZMAT4, NDN, TRNP1, SERINC3, COX6A1, HTRA1

Decreased expression (578):
TRIP6 MFAP2 CRYAB TSPO KCNN4 SERPINH1 TUBB PDLIM1 AP1M2 ID3 EDN2 KRT75 DTYMK LSM7 TPM1 TXNRD2 HSPB1 HDGF S100A2 APOBEC3B KRT80 UNC13D HAPLN1 TNNT1 MZT2A
PYCR1 SYNGR1 KRT81 PAFAH1B3 CAV1 SDC1 SUGCT MINDY4 TGFBI UBE2C CUTA CXCL14 COMT PHF19 NUPR1 IGFBP5 EIF6 PDLIM2 NME4 DMKN NF2 C19orf33 TRPM2 SSC4D PCLO
OCIAD2 DTX3 C11orf68 SLC7A8 MRPL30 CCDC9B MMP24 CDK4 ANXA8L1 DDAH2 KLK6 TMSB4X SYTL1 QPRT RUNX2 UQCR10 STOML2 PPP1R14B CLIC1 PTPRA MED24 CHD3 C12orf57 TGFB1I1 CMTM3
HOXC11 MYBL2 VPS28 MDK CLPP GPRC5A NT5C MZT2B COMTD1 ID1 SYTL3 TIMCC KCNMA1 COMMD4 BABAM1 COL16A1 FZD2 TSKU PLK2 PCBD1 ARL2 PLPP2 RBM14-RBM4 RPS19BP1 CUEDC2
GSTM4 ECH1 IL7R URGCP-MRPS24 EIF4EBP1 TNS3 SCARA3 CRABP2 CDA TLE5 EMP3 DNPH1 SNRPB NECTIN4 SORBS3 COL1A1 MYL9 SUN3 TGM1 HOXA11 CNN1 KRT17 ZNF467 TGM2 MYL2
GAREM2 TIMM13 AGTRAP KRT15 TEAD2 BABAM2 ZNF395 FLOT1 VAMP8 LYPD1 PCOLCE CAPNS1 RASL10B CNPY3 TSEN15 GPC1 CC2D2A MRPS18B ANO2 ATP5MC1 B4GALNT4 MAPK3 CMTM7 MAB21L4 FIBCD1
FXYD6-FXYD2 FHL2 AP1S1 SNRPC PIANP MRPL23 MTA3 MTCH1 GLS2 TNNT2 CRYBG2 SERPINB6 NELFE DIPK1B ANXA11 HAX1 MXRA8 TSPAN4 BMP4 NDUFAF8 PEMT TMEM45A SPRYD4 ACOT1 GPR162
CALB2 TBKBP1 UFC1 ACTG1 UPP1 PLEKHJ1 MMP14 HOMER3 HNRNPD SEMA6B IFITM2 BIRC5 FES PSMB5 TAGLN CENPM CCL26 BRK1 FIS1 TMEM9 TUBA4A TMEM94 CYB561 COL8A1 LTBP4
HRCT1 ZBTB47 FSD1 HSPB2 ZNF404 PSMB8 PODNL1 PCBP4 EEF1A2 GABARAP ADGRG1 MSANTD3 B4GALT2 ZNF219 WNT6 FANCD2 FBXO2 PPP1R13L IFRD2 STMN1 NDUFA9 KEAP1 CCDC80 BAIAP2L1 PLXNB1
IGFBP6 VSTM1 KCNH2 MVB12A CCDC106 TMUB1 MSL1 MYL6B CNN2 VPS35L C8orf33 PEF1 PSRC1 CLMB MTMR11 PTOV1 ADORA1 PARP3 CUX1 CD276 WNT5A CGB8 CRADD LCK CCDC88B
SUV39H1 KIF17 ACKR3 LSR PRR5L IKBKE LAMTOR4 BCL3 PSMC3 IRAK1 RBP1 ALKBH3 RCC1L PON2 UROD LCTL S100A6 C1QTNF12 NDUFS6 CHCHD5 SMIM44 NDUFA13 GADD45GIP1 TNNI3 TPD52L1
CGB3 APOL1 DAXX KIFC3 NCF2 THY1 ITGB5 ZNF358 ABI3 ANP32B PDGFC WNT11 NAT14 JADE2 C5orf46 LRP10 ADGRE5 SHOC1 HOXA7 MPST HR NUP62 PPP4C COL4A2 MRPS15
VEGFB HOXC6 WWP2 TMEM160 CREB3L1 ITPA ACOT2 VPS52 SPARC FXYD5 WNT10A TMEM37 AMIGO2 RHBDD3 DHRS1 MCM5 C1orf198 PDPN WWC1 FCGRT CALM2 TPM4 MICALL1 GKN1 PSORS1C1
TMEM147 NECTIN2 S100PBP ALDH3B1 STRA6 PTGES2 TRIB3 FOLR2 PDK2 MGLL NTHL1 PARP2 C1D HPS4 MEX3A S100A3 ZNF260 BLOC1S1 SPANXB1 MIIP FOXS1 NEDD8 ASXL1 DPYSL3 DCTN2
POLR2I TUBA1B PPARG NUDT2 BATF3 SEMA3B MRPS11 MED12 ADAMTS6 PHGDH MAP3K7CL NPPB NOL12 COMMD9 ARF5 JPH3 SPEG PHB2 MYL6 SYNGAP1 ZNF444 DEPP1 NRM CUL4A SDK1
HSD17B10 ARSI MMP2 SDF2L1 COX8A LIMK2 SACK1H DDR1 FLAD1 SFXN4 GTF3C6 MYO5B MDFI TPX2 RIPOR1 ZNF827 NDUFB7 AMPD2 FKBP9 ARHGEF10L NDUFS2 MGAT5B MUC3B GLI2 EDN1
FOXM1 PLP2 NOTCH3 HUNK KCNK6 MYOF HSPBP1 P3H4 MICAL2 NCS1 FRMD5 HIRIP3 SHFL EIF2S3 NME1 URM1 MRPL24 LOXL1 MYO10 SHMT2 CA12 PLAU IRS1 PFDN1 DDX54
COA3 TEAD3 LY6K F12 CRIP2 DPM3 RGS9BP RHOBTB3 RAB11FIP5 ASPHD2 LZTS2 MRPL11 IFITM3 ILK APOBEC3C MSI2 CDC42EP1 NT5DC2 SSRP1 KRT8 IL32 NHP2 SCO2 STX10 SLC12A7
RAB15 DMTN SYT17 PPIL3 SRRM5 LRRC41 CSTB TMEM109 MN1 RFNG MUC1 LSM4 ST6GALNAC5 SLC6A9 REPIN1 TMEM238 PCIF1 BCL9L CWC27 KRT34 NDUFS3 WSB2 TRAF3IP2 NT5C3B NCAPH2
ANXA1 TGFB2 PABPN1 ALKBH7 NCAPG GPR161 FAM204A MISP DDB2 SENP3 PRR11 IGHMBP2 PRTFDC1 SMG9 APH1A RIN2 CHRNB1 MANBAL ASS1 FUS GNB1 LMCD1 FST MYRF TMEM40
PLPP4 SLC26A11 CCNI MAGED1 CARD10 PTPRF ZNF202 DPP7 ANXA3 PTBP3 ALDH1B1 NEDD8-MDP1 CHCHD4 ARHGEF40 PHF5A PACSIN3 RBMS3 MRPS7 GAR1 SAMD11 ASIC1 LETM2 GMEB1 PMF1-BGLAP COA7
PVR SARDH SYDE1 TRIP10 LONP1 REXO2 UBXN6 KIF2C LDLRAD4 ARHGEF39 PRC1 ENO1 FLT3LG PKIG TMEM200C TADA3 DPH5 CSDE1 FAM110A TFDP1 RFC2 ARPC4-TTLL3 SPNS1 PRPF40B PHETA2
HNRNPUL1 CHCHD6 MGME1 ZNF32 LRFN4 ZNF579 MOV10 CALR GLIPR1 UBAP2L RAB3IL1 NES DUSP8 RNF103-CHMP3 RNF5 SLC43A3 TSR3 NREP MKKS COPS6 OVOL2 HCN3 KCTD15 TAPBP CARM1
PPIL1 CTSC ISOC2
